Gene list: atenolol
Species: Homo sapiens
Database: Harmonizome dataset LINCS L1000 CMAP Chemical Perturbation Consensus Signatures
Description: An ethanolamine compound having a (4-carbamoylmethylphenoxy)methyl group at the 1-position and an N-isopropyl substituent. (Chemical Entities of Biological Interest Ontology, CHEBI_2904)
Set type: small molecule perturbation
Association: gene-small molecule associations by differential expression of gene following small molecule perturbation
Measurement: gene expression by L1000 assay

Increased expression (2):
- EPHB2 (EPH receptor B2)
- UBQLN2 (ubiquilin 2)

Decreased expression (1):
- CDC42 (cell division cycle 42)
